Organism: Homo sapiens
Source: Enrichr library LINCS L1000 Chem Pert
Set type: genes differentially expressed after treatment with a drug or compound
Resource: https://clue.io/

Up-regulated or higher (116):
- AAMDC (adipogenesis associated Mth938 domain containing)
- ADA (adenosine deaminase)
- AHR (aryl hydrocarbon receptor)
- ALX3 (ALX homeobox 3)
- ANKRA2 (ankyrin repeat family A member 2)
- APOE (apolipoprotein E)
- ARHGAP28 (Rho GTPase activating protein 28)
- ARHGAP35 (Rho GTPase activating protein 35)
- ARID5B (AT-rich interaction domain 5B)
- ARSD (arylsulfatase D)
- ATN1 (atrophin 1)
- ATP2B1 (ATPase plasma membrane Ca2+ transporting 1)
- ATXN2L (ataxin 2 like)
- BAHCC1 (BAH domain and coiled-coil containing 1)
- BCL7C (BAF chromatin remodeling complex subunit BCL7C)
- CAP1 (cyclase associated actin cytoskeleton regulatory protein 1)
- CARD8 (caspase recruitment domain family member 8)
- CASP1 (caspase 1)
- CASP10 (caspase 10)
- CCKAR (cholecystokinin A receptor)
- CCND2 (cyclin D2)
- CDC45 (cell division cycle 45)
- CDKN2A (cyclin dependent kinase inhibitor 2A)
- CNPPD1 (cyclin Pas1/PHO80 domain containing 1)
- CNPY2 (canopy FGF signaling regulator 2)
- CORIN (corin, serine peptidase)
- CPLX2 (complexin 2)
- CYP2A7 (cytochrome P450 family 2 subfamily A member 7)
- DDB1 (damage specific DNA binding protein 1)
- DMXL2 (Dmx like 2)
- DNAJC24 (DnaJ heat shock protein family (Hsp40) member C24)
- DUSP22 (dual specificity phosphatase 22)
- DXO (decapping exoribonuclease)
- DYRK2 (dual specificity tyrosine phosphorylation regulated kinase 2)
- EDEM3 (ER degradation enhancing alpha-mannosidase like protein 3)
- EGR1 (early growth response 1)
- EI24 (EI24 autophagy associated transmembrane protein)
- ENTPD4 (ectonucleoside triphosphate diphosphohydrolase 4)
- ETV2 (ETS variant transcription factor 2)
- FAM234B (family with sequence similarity 234 member B)
- FHL2 (four and a half LIM domains 2)
- GOLGA2 (golgin A2)
- GOLGB1 (golgin B1)
- HCK (HCK proto-oncogene, Src family tyrosine kinase)
- HERC4 (HECT and RLD domain containing E3 ubiquitin protein ligase 4)
- HIPK3 (homeodomain interacting protein kinase 3)
- HSPA13 (heat shock protein family A (Hsp70) member 13)
- HSPA1L (heat shock protein family A (Hsp70) member 1 like)
- HTR3A (5-hydroxytryptamine receptor 3A)
- IFNGR1 (interferon gamma receptor 1)
- IL16 (interleukin 16)
- INHBE (inhibin subunit beta E)
- ITCH (itchy E3 ubiquitin protein ligase)
- ITIH4 (inter-alpha-trypsin inhibitor heavy chain 4)
- KCND3 (potassium voltage-gated channel subfamily D member 3)
- KCNN1 (potassium calcium-activated channel subfamily N member 1)
- KCNS3 (potassium voltage-gated channel modifier subfamily S member 3)
- KDM4A (lysine demethylase 4A)
- KLRC3 (killer cell lectin like receptor C3)
- LDHC (lactate dehydrogenase C)
- LIMCH1 (LIM and calponin homology domains 1)
- LMO4 (LIM domain only 4)
- LRP1B (LDL receptor related protein 1B)
- LSM14A (LSM14A mRNA processing body assembly factor)
- MEAK7 (MTOR associated protein MEAK7)
- MOCS2 (molybdenum cofactor synthesis 2)
- NEU2 (neuraminidase 2)
- NOP14-AS1 (NOP14 antisense RNA 1)
- NPR2 (natriuretic peptide receptor 2)
- NPR3 (natriuretic peptide receptor 3)
- NRXN2 (neurexin 2)
- NSUN3 (NOP2/Sun RNA methyltransferase 3)
- OTOF (otoferlin)
- P4HA2 (prolyl 4-hydroxylase subunit alpha 2)
- PATJ (PATJ crumbs cell polarity complex component)
- PAX4 (paired box 4)
- PDE4DIP (phosphodiesterase 4D interacting protein)
- PIGF (phosphatidylinositol glycan anchor biosynthesis class F)
- PIP (prolactin induced protein)
- PKP3 (plakophilin 3)
- PLSCR3 (phospholipid scramblase 3)
- PNP (purine nucleoside phosphorylase)
- POLR1HASP (POLR1H antisense, pseudogene)
- POU3F2 (POU class 3 homeobox 2)
- PPCDC (phosphopantothenoylcysteine decarboxylase)
- PPP1CA (protein phosphatase 1 catalytic subunit alpha)
- PPP2R5B (protein phosphatase 2 regulatory subunit B'beta)
- PPP6R1 (protein phosphatase 6 regulatory subunit 1)
- PRR15L (proline rich 15 like)
- PTMA (prothymosin alpha)
- PTPN6 (protein tyrosine phosphatase non-receptor type 6)
- PWP1 (PWP1 homolog, endonuclein)
- RAD50 (RAD50 double strand break repair protein)
- REG1CP (regenerating family member 1 gamma, pseudogene)
- SH3BP5 (SH3 domain binding protein 5)
- SIGLEC8 (sialic acid binding Ig like lectin 8)
- SLC29A1 (solute carrier family 29 member 1 (Augustine blood group))
- SND1-IT1 (SND1 intronic transcript 1)
- SPICE1 (spindle and centriole associated protein 1)
- TAF1A (TATA-box binding protein associated factor, RNA polymerase I subunit A)
- TBC1D1 (TBC1 domain family member 1)
- TCP10L3 (t-complex 10 like 3 (pseudogene))
- TDRD3 (tudor domain containing 3)
- TF (transferrin)
- UBQLN2 (ubiquilin 2)
- VWA7 (von Willebrand factor A domain containing 7)
- ZBTB3 (zinc finger and BTB domain containing 3)
- ZKSCAN5 (zinc finger with KRAB and SCAN domains 5)
- ZNF430 (zinc finger protein 430)
- ZNF839 (zinc finger protein 839)
- ZNF84 (zinc finger protein 84)
- ZNF93 (zinc finger protein 93)
- ZNRF4 (zinc and ring finger 4)
- ZP2 (zona pellucida glycoprotein 2)
- ZRSR2 (zinc finger CCCH-type, RNA binding motif and serine/arginine rich 2)
- ZZEF1 (zinc finger ZZ-type and EF-hand domain containing 1)

Down-regulated or lower (161):
ABR GNB5 FADS3 IL1R1 ESRRA GTSE1 PRKACA RRP8 CST2 CLTA ATP9A PAFAH1B3 AMD1 CAPN10 EVPL FRAT2 IPO7 EHMT1 DEGS1 TPI1 ANKRD12 GUK1 FGF18 COASY ALDH9A1
GABPB1-IT1 OXCT1 HLA-DMA GBA1LP CPNE3 ZNF862 P2RY13 ASB1 ANKRD36BP2 CBLB FGF14 DUSP3 HAO1 CACFD1 TGFBR2 DNAJC12 C19orf53 CSTF1 ALDOA EMC9 ABHD6 CLEC1B FN1 TCERG1 CETN3
CDC14A DCAKD QTMAN ANKRD27 BCLAF1 PLXND1 ATP6V1D HNRNPH2 BLZF1 ZNF274 CCL5 FOXG1 NGRN DICER1 CADM4 DNAJA3 C2CD2 DDX19A DDX54 FBN2 PIGB EML3 CAMK4 LSM5 CALCRL
CD81 DPYD GUCY1A2 CD47 CASP2 STAT5B ASB8 ASAP3 PROS1 ACTR5 CD14 PYGL HFE CD7 ALDH1B1 ADI1 CYP1A1 HADHA HROB ASPHD1 ADGRE3 KEAP1 FUT2 FASTK MAP7D1
LSR ZSCAN2 SYNGR3 ZSCAN5A PAK6 C6orf62 ADM SOCS2 CACYBP GATA3 CAP2 H6PD HMGCR ADAMTS7 ATG4B CMPK1 CPSF7 MOG PIN1 GALNT6 CD8B RALGDS CD86 CORO1A CENPC
ACTB CALM3 TIMM17B LINC01565 ADAM5 SKP1 ALAD CLSTN1 UFM1 DRAP1 INSIG1 EFCAB14 CDKL3 ARNT2 FERMT2 GABPB1 UBE3B GFI1B RAI14 CGREF1 PUM2 DENR ALPG AKAP9 ARNT
APAF1 B3GAT3 ASAH1 CES3 BCAP29 ADCY1 DAXX BCAR3 ETNK1 H2AC11 CSGALNACT2

Gene list: CPC013 MCF7 24H-BRD-U82589721-10.0
